HUNK
Homo sapiens, Harmonizome dataset LINCS L1000 CMAP CRISPR Knockout Consensus Signatures

hormonally up-regulated Neu-associated kinase.  (NCBI Entrez Gene Database, 30811)

Link: https://ncbi.nlm.nih.gov/gene/30811
Set type: gene perturbation
Association: gene-gene associations by differential expression of gene A following perturbation of gene B
Measurement: gene expression by L1000 assay

Increased expression (249):
CA2, DNAJA3, XIC, CPE, COL15A1, HSPA1A, GABRE, CEACAM6, ITGA6, HACD3, SCARB2, FABP4, GOLM1, AKR1C3, ARNT2, PPP3CA, PPARG, CSTA, AKR1C2, DEFA4, CD40, YAP1, SERPINB2, TPSAB1, CEACAM8,
MAP7, GREM1, MNDA, GALNT12, ADAM10, ANXA3, CD36, F13A1, TFPI2, PRDX2, CADM1, ACLY, TGFBI, SOX9, S100A4, MAPK1, IFI6, AKR1C1, CRISP3, KLF9, SMC1A, MX1, IL6ST, MS4A3, G0S2,
GNAS, PLOD2, OLFM4, GNG11, FAM13B, TENT5A, HK2, MAFB, CDA, IFI44L, ARG1, MAP4K4, GRIA2, MMD, CTSG, IL1RN, S100A9, TPD52L1, REG1A, TOB1, REG3A, ASPH, CPD, STAM, NEAT1,
PIAS1, ELANE, PHACTR2, SDC2, MAN2A1, CTSA, DHRS2, IFI44, ATAD2, PGCKA1, S100A12, LTF, PMP22, LYST, HOXB7, FGFR2, OSMR, PMM2, ACSL1, NIBAN1, SLC16A1, IFIT1, SCGB1D2, FNDC3A, HERC6,
ABHD3, MGRN1, EGR1, ALOX5, CCL2, PPL, GALNT3, C21orf91, SLC38A2, DUSP1, DCBLD2, SLPI, S100P, AKR1B10, CDKN2A, CLEC2B, CREBZF, PDE8A, RPS6KA3, AADAC, CXCL10, STK39, CNN3, MET, BTG3,
CEACAM1, CLDN1, CANX, HOXA10, SPINK1, MEIS2, BPI, KIF20A, PIK3R4, TCN1, GDE1, YTHDF1, NMU, MOCOS, AQR, CHN1, WAC, DDIT3, KCNK1, MMP8, CA12, TSC22D1, MYO1B, EHF, CNIH4,
FKBP4, ATP9A, CFB, AGR2, MAPK6, NOP10, CDKN2C, PDE10A, HIRA, DCLK1, CDCP1, TMED5, CAV2, CKS2, GPATCH8, GSTA1, SLC25A13, MGAM, ZNF652, PFKP, EMC7, NNT, KLF5, ALDH1A3, MALL,
KIF5B, GSR, EML4, ZNF281, ADIPOQ, DGKD, ABCC1, PLA2G4A, ITGAM, MID1IP1, RAD23B, PRSS3, FRS2, CHKA, POLR2D, ITPRID2, IFIT3, INPP5A, PCK1, HHEX, ZNF395, RCHY1, SC5D, HSPE1, CPB1,
PDE3B, PER3, TTR, ITPR1, FOXF1, PERP, KCTD12, IDE, BBX, GPR88, ME2, TASOR2, ZSCAN31, KDM6A, GLYR1, LYZ, DIAPH1, RCAN2, SST, CST6, HERC2, HSPA5, TMEM45A, GTF2I, RNF111,
ISG15, RTN4, GAREM1, AFG2B, CASK, USP3, BID, MPHOSPH8, CTDSP2, RAB5IF, NR4A2, RNPS1, CAMP, APOLD1, NDUFB4, LSM5, SUPV3L1, MBNL2, NBPF10, CALD1, GUCY1A1, PRKACB, UGT2A3, CTSL

Decreased expression (250):
RPS4Y1, EIF1AY, IGFBP2, KDM5D, DDX3Y, TNNT1, CCN2, BAMBI, PADI2, DLK1, NES, TNNC1, SNCA, PTN, TUBB2B, HOPX, TPM2, TUBB2A, ASCL1, MME, BGN, SERPINB6, OXTR, FABP7, MEF2C,
DIPK1A, VDAC1, MYBPC1, SCNN1A, MSMB, SRPX, BPHL, VEGFA, HCLS1, RTN2, LGMN, LDB2, SPRED2, ACTA2, MYL1, NEBL, TMEM176B, ACTA1, TNNI2, NPDC1, PEG3, RAI14, TMEM176A, GPR137B, FMO2,
USP9Y, BATF3, TRIP10, PCCA, CXCL12, HLA-DQA1, MYH3, SPARC, MT1X, PAMR1, CLEC11A, FBLN5, MOXD1, JAG2, TNNI1, RARRES1, PIN1, AOC1, LHFPL6, RAMP1, TNNC2, DERA, CD9, ADA, KLHL41,
MYH10, TAGLN, LXN, NEDD9, NRN1, EPHB4, LAMP3, RFTN1, BLNK, TTN, CKM, FLI1, CASP10, BIN1, ECM1, LCK, MEG3, CEP15, CCDC28B, RABAC1, PLEKHJ1, PODXL, FXYD6, CALB1, RAB11FIP1,
MT1H, IMPDH2, TPM3, CDH1, TBC1D4, PSMD13, PHLDA1, CEMIP, LPCAT1, DPYSL2, ANXA9, ZSCAN18, ARID4A, TMEM160, XPO7, DPEP1, IL2RG, EFHD1, GYPC, SAMD4A, MZB1, DOK5, MT1HL1, F2R, BAX,
TMEM268, GSDME, IKBKE, MUC5B, PDGFRA, MNAT1, SEMA5A, THY1, TADA2A, CCDC85B, BIRC5, GAS1, FAM3C, CXCL14, CDKN1B, PDLIM2, CTSB, TCTA, NRIP3, GTPBP8, MB, AKR7A2, EHD3, FCGBP, OLFM1,
COPS7A, RGS10, MYL11, PIPOX, FCN3, SELENOP, CLIC5, DNPH1, EIF4EBP1, ELK3, ARMCX2, FKBP9, LTA4H, THBS1, CSRP3, ANOS1, LTBP4, FAM107A, SMCO4, MGP, PBX1, TBX2, CLDN10, RCAN1, ARHGEF10,
DNTT, TTTY15, CLIP2, REX1BD, ANXA6, CIRBP, P2RX4, CHEK1, EPS8L2, BNIP3L, HMGB3, DDIT4, SEL1L3, FLNC, SOX2, NPY1R, LBH, DENND2B, SELENOW, BBLN, MYL6B, MRPL23, POP5, HAMP, SLC67A1,
ASMTL, RPS6KA1, PELI1, SLC25A11, SLN, KCNN2, SERPINF1, PKIG, SDC1, DDAH2, IDH2, GAMT, COL2A1, SEMA4C, LGALS9, A2M, ERLIN2, MYOZ2, ICAM2, SLC15A2, PRR5, RHOC, ADGRE1, SUCLG2, MRPS10,
FGFR4, TNNT3, AP2A2, GDPD5, VAMP1, PAPSS2, MYL2, HSP90B2P, PLS3, PNMA2, NOTCH1, GMDS, IMPACT, ALDH5A1, UFM1, SIRT5, MICAL1, LAPTM5, PALLD, RAB15, CHRNA1, RAB25, NBEAL2, CRABP1, AKR7A3
